# Transmembrane Receptors Encoding Genes Enriched In OPCs PMID25186741

Organism: Homo sapiens
Source: Enrichr library HDSigDB Human 2021
Set type: gene signatures collected for Huntington's disease research
Resource: https://www.hdinhd.org/

Genes (20):
- LYPD1 (LY6/PLAUR domain containing 1)
- ADORA1 (adenosine A1 receptor)
- GRIK4 (glutamate ionotropic receptor kainate type subunit 4)
- PLXNB3 (plexin B3)
- PDGFRA (platelet derived growth factor receptor alpha)
- GFRA1 (GDNF family receptor alpha 1)
- GRIN3A (glutamate ionotropic receptor NMDA type subunit 3A)
- IL1RAP (interleukin 1 receptor accessory protein)
- OMG (oligodendrocyte myelin glycoprotein)
- CHRNA4 (cholinergic receptor nicotinic alpha 4 subunit)
- GRIA3 (glutamate ionotropic receptor AMPA type subunit 3)
- OPRL1 (opioid related nociceptin receptor 1)
- CALCRL (calcitonin receptor like receptor)
- GRIK3 (glutamate ionotropic receptor kainate type subunit 3)
- GPR17 (G protein-coupled receptor 17)
- GRIA4 (glutamate ionotropic receptor AMPA type subunit 4)
- ITGAV (integrin subunit alpha V)
- SEMA5A (semaphorin 5A)
- SSTR1 (somatostatin receptor 1)
- GABRA3 (gamma-aminobutyric acid type A receptor subunit alpha3)

Study: PMID:25186741
